CPC002 HA1E 24H-kn-93-10.0
Homo sapiens, Enrichr library LINCS L1000 Chem Pert

Set type: genes differentially expressed after treatment with a drug or compound
Resource: https://clue.io/

Up-regulated or higher (102):
DDX4, KIF18B, JMJD7, C6orf62, IFT122, EP400, ZWILCH, TANK, L1CAM, FZD9, RPA1, GNB5, DNAJC9, TJAP1, NOTCH1, ARHGAP28, NR3C1, MSH6, HDC, CLCN7, NPEPL1, CEP104, FASTKD5, ABL1, GNL3L,
BATF, VCAM1, ZNF821, WNT7A, GHR, TGM2, CDK2, PGM1, PRP4K, LIMCH1, RBMS1, ANAPC5, REEP4, CHRDL1, EPRS1, GUF1, CLASP2, MFNG, EPS8L1, NPDC1, OGFOD1, CDS2, ERG28, FRS2, DSG2,
HUS1, CIZ1, GMNN, BTF3P11, PLEC, CA12, TIMM8A, RPL39L, IGHM, MACF1, CLCNKB, CYP2E1, PRNP, GALR2, SMC1A, CASKIN2, ELP4, HUNK, ITGB1BP1, ALDH1L1, DLGAP1, CLTA, NRF1, CRK, CFAP45,
RNMT, CACYBP, ANK1, RREB1, WSB2, ZWINT, SOX11, CLIC1, PTK2B, CMAS, CLPX, DLGAP4, CBFA2T2, KCNJ5, PMAIP1, DEFB1, AMACR, HMOX1, WSB1, ABI2, ATP6V0E1, NAXD, NT5DC2, MBNL1, C11orf58,
ITGA2, CREB1

Down-regulated or lower (62):
ADAMTS7, ADCY2, AGRN, AKR1C1, AP3D1, APOC1, APOC2, ARHGAP33, ARHGAP35, ARID5B, ARPC4, ASIC2, ATP2B1, BAIAP2, BCAT1, BLVRA, BTC, BTRC, C6orf62, CCND2, CDYL, CENPS, CHD7, CHD8, CHRNB1,
CIB2, CLDN7, CLUL1, CNNM3, CORIN, CPS1, CPS1-IT1, CTDP1, CTDSP1, DDX6, EDEM3, EIF3M, ESS2, F11R, FMO2, GHITM, GYG2, ICAM1, ICMT, INSIG1, ITGB3BP, KCTD5, KEAP1, KLHL21, MIF,
NFATC4, NOP14-AS1, OR7E47P, RASGRF1, REX1BD, RGS2, SLC5A6, SSBP2, TES, TSKU, URI1, XBP1
